# ITPR2 knockdown 96h HCC515

Organism: Homo sapiens
Source: Enrichr library L1000 Kinase and GPCR Perturbations
Set type: genes differentially expressed after knockdown, knockout, mutation or overexpression of the named gene
Resource: https://clue.io/

Up-regulated or higher (300):
PCDHB1, HECTD4, VAC14, ITGAL, EFNB1, PVT1, FSHB, MKRN3, ATF7, SIAH1, ADGRB3, PLAG1, DUX4L8, ADAM18, CDCA8, RNF19A, MRPL44, HRK, MRPL2, LOC284244, ACVR2B, PDE4D, GNRH2, KCNG1, CLEC7A,
SLC7A6, L3MBTL1, TTLL5, SERPINA4, RPS15, TIE1, ZCCHC4, FEZ2, PTPRB, RAD17, TASOR2, LOC646934, CYTH3, USP29, CDKN1A, DHX38, SSTR4, C22orf46P, SCN3B, FAM204A, CNGA3, AP5S1, ORC5, EPHA3, EIF4ENIF1,
OR5I1, LOC100134713, RSPH6A, SSX7, AAK1, ZFAND5, BRIP1, TMEM140, KCNV2, OGA, IFT81, ZNF839, B3GNT2, TRIL, GRK3, NOTCH3, PIP5K1C, KDM5A, RLN2, MED27, MSH4, HINFP, ARFGAP1, IGF2R, ZKSCAN8,
GLRX2, ZC3H7B, RPL26, NOP14, ASCL3, METTL22, EPB41L4A-DT, RUNX1-IT1, PKNOX2, NECAB2, LOC100129250, TBXA2R, ZNF174, MIER2, SOCS5, DPY19L2P2, KATNA1, GAGE1, VWA1, MTMR14, ABCA5, ENTPD5, ADGRE3, AMELY, BAZ2A,
TBX2, MMRN2, NAALAD2, CAPN9, ZNF480, AFM, PKNOX1, ACSM1, YAF2, TNFRSF11A, RLBP1, TBC1D30, SCN11A, CAMSAP2, ARMCX4, MLLT10, SUGP1, TMEM131L, ATXN3, IFNA21, CDADC1, SPATA2, CDC27, ARB2A, RAB6B,
WASL, RADX, IGL, OR2B2, TBKBP1, CALM2, MAP3K6, LINC01565, SLC5A2, TG, MYL10, RAD51B, SRBD1, COQ3, EYA3, MT3, NBR2, PMS2P2, OPRM1, PALLD, DAZAP1, PTPN1, ST3GAL2, RFX3, ZNF200,
ZFP36L1, TCP10L, DNMT3L, CRELD1, ABCB8, TRPM6, KRT24, ERAP2, DNAL4, S1PR1, FBP2, PER3, TNFAIP1, SVIL, CGGBP1, ZNF574, FLJ11292, DKK4, LINC01963, TRIM46, FAM86C1P, N4BP3, CTNS, SLC44A1, B4GALT7,
TLX1, SLC19A4P, THNSL1, NDUFA6, BEND5, TNMD, VPS37A, KIAA1654, BAG5, SMC5, CRY2, CAND1, NMB, RIC8A, NPR3, LANCL2, BLCAP, LARP4B, IGLV6-57, RGS12, HOXA10, ZNF493, ZNF35, KIF5A, RNF139,
RPL37A, LINC00597, HUWE1, ZNF79, NAGLU, WDCP, DYNC1I1, GADD45A, RAB28, ADGRL4, GNRHR, NPFF, GRB10, RGS16, NOP14-AS1, LOC100507397, ZKSCAN5, MCFD2, IBA57, MAST1, ARSA, ZNF571, KRT32, ERCC2, CHRNA10,
PTP4A1, CPN2, MDC1, PRSS23, ZNF136, ICOSLG, NPRL3, GOLGA6A, RAB11FIP1, TFDP2, SNRK, ZFP2, TUT1, DGCR8, MYBL1, WDR5B, MRAS, FAM20B, ATP1B2, KDM4B, KRT19P2, DOCK3, TBX19, RFPL3S, LOC100131510,
SESN1, HUS1, SOHLH2, BCL2L11, LOC100506162, SLC4A1AP, BLZF1, UQCRFS1, DCC, LECT2, C1orf21, FHIT, DMXL2, LILRA3, ABCB6, SIM1, SCFD1, SPTLC3, KIT, HDAC11, CYB561D2, CLCA2, HSPA1A, LYRM2, LRRC1,
GOLGA2P5, HPSE2, ORC3, BCL3, CEBPZ, MINDY3, LRRC41, ZXDC, POLR1B, ZNF235, GABPB1-IT1, SRSF6, NRXN1, OR2S2, RHCG, ANKRD34C, OR12D2, GPX5, KIF5C, TMEM63A, CLDN5, GNL3LP1, LINC02249, SIRT3, ZBED4

Down-regulated or lower (300):
ACAA2 ACTR1A ADARB2 ADGB ADI1 ADTRP AGER AGMAT ALG3 ALKBH4 AMACR AMBN AMFR AMHR2 AMPD3 ANAPC10 AP2M1 AP4E1 APOBEC2 ARHGAP1 ARMC6 ASIC1 ATAD3A ATP2B4 ATP6AP1
ATP6V0E2 ATXN7L1 AZGP1P1 C11ORF48 C13ORF41 C1R C2CD2L C3 CACNG5 CADPS CASKIN2 CBX6 CCDC9 CCR6 CCZ1 CD63 CDC37L1 CDKL5 CDKN2D CEACAM21 CENPB CENPM CEPT1 CFAP45 CHRM4
CIAO1 CIITA CLDN11 CLK2 CMA1 COPG1 COQ2 COX11 CPLX2 CRYBA4 CRYM CUEDC1 CUTA CUX1 CYP2B6 CYP2C9 CYP3A43 DDC DHRS7 DIO2 DNAH2 DNMT3B DPF2 DRD2 DRICH1
DUSP3 DYRK1A E2F1 EFCAB11 EID1 EML2 ENOPH1 EPHA5 EVX1 F5 FAM168B FAR2 FASLG FASTK FBXO22 FCGR1BP FGF16 FLNC FNBP4 FNDC3A FUT3 FUZ GABRA4 GDF15 GFRA3
GJD2 GLP2R GLRA1 GP6 GPR3 GRIK3 GRIN2B GRM7 GSN-AS1 GYPE GYS2 H2AC4 H2BC3 H3-3B H4C8 HACL2 HAMP HLA-B HLA-C HLA-DOA HNF1A HNRNPDL HPSE HTR1E HTR7
HTR7P1 HTRA2 HUNK HYDIN IARS2 ICA1 IGHG1 IL17RC INTS5 IQCE ISOC2 ITCH JAK3 JRK KCNH4 KCTD2 KDM4D KIF1C KIR2DL1 KLF15 LILRA5 LIMD1 LLPH LMTK2 LOC100130331
LOC57399 LOC81691 LRRC3 LSM12 MAL MAP2K5 MAST2 MCF2L-AS1 MGAT3 MORC3 MPL MR1 MRPL58 MSRA MTUS2 MUS81 MYBPC3 MYL3 MYO7B NAB1 NABP2 NACC2 NBR1 NCOR2 NDST2
NDUFA9 NFATC1 NIN NKX6-1 NMRK2 NOL8 NOP53 NPBWR2 NPHP1 NPTXR NR2E1 NUP153 OCLN OPRL1 OR1A1 OR2H1 OSBP2 OVOL1 PABPC1 PAK2 PCDHA2 PCYT1A PDE3A PDK2 PEAK1
PFKFB4 PGAM1 PGCKA1 PHF20 PHLDB1 PIERCE1 PIN1P1 PITPNA PLEKHB2 PLIN3 POLG POMGNT1 PPCS PPIB PQBP1 PRDM11 PRKAA1 PRKAA2 PSG6 PSG9 PSME2 PTH1R PTPN2 PTPRJ PYGO1
R3HDM4 RAB26 RAB40C RAI1 RASAL2 RBM26 RBMS2 RHD RNF6 ROM1 RPL28 RPL30 RPL37 RPS13 RXRB SAP130 SCAND1 SDF2 SEC62 SFT2D2 SFXN3 SIRT1 SLC19A1 SLC39A14 SLC4A4
SLC5A12 SLC6A2 SLC7A4 SMOX SP4 SPAG6 SPATA31F2P SPATA6L SPTLC1 SQSTM1 SSTR1 STK16 SYCE1L TAS2R3 TAT TCP1 TECPR2 TEX13A THSD4 TIMM10 TLE1 TMEM123 TMEM160 TMOD1 TMPRSS5
TNFRSF12A TNFRSF14 TNPO2 TOP3B TPSG1 TREX1 TRH TRIM10 TTC38 TTLL3 UNC93B1 UPF3B UQCRC2 USP47 USP53 VAMP4 WDR55 YIPF5 ZFHX2 ZIC4 ZNF157 ZNF205-AS1 ZNF460 ZNF771 ZZZ3
